K562 TOREMIFENE CITRATE 100NM 24H
Homo sapiens, Enrichr library Sciplex Drug Perturbation Signatures 2025

Set type: genes differentially expressed after treatment with a drug or compound
Resource: https://jaspar.elixir.no/

Up-regulated or higher (499):
POTEF, NONO, SLC35F2, EMP3, AFMID, HACD2, PTPN11, PSMC2, RPL37A, ROBO2, CD2AP, ZNF804B, ANTXR2, CREB1, PTPRC, TPI1, ZNF638, EPB41, KDM5B, SEC61A1, PIP5K1B, POU2F1, CBX5, HMGA1, TUBB,
PLD3, RBM39, SERPINE1, HMBOX1, MRTFA, LRIG2, RPL35A, SET, TPT1, TRAP1, CELF2, NUDC, SMC1A, RPS3, PHLPP1, CLIC1, ATRX, TBL2, COX7B, AKIRIN1, DYRK1A, SRGN, STAM, PPP1R8, AHDC1,
RPL34, IDI1, PPP6R3, NFE2, KRT8, PCMTD1, NBAS, MRPL48, UBE2H, MCM8, CMC4, PRP4K, JUP, MCEE, CHD4, MTA3, SCD, ZNF75D, TRAM1, MCAM, KIF1B, SSBP3, STAG2, SUZ12, RPS12,
POLR3A, STX6, LRBA, SETD2, ZNF592, BAZ2B, DFFA, CUX1, XPR1, SEC16A, UBR3, AHI1, DHDDS, BID, RPLP0, OAZ1, PCMT1, CPPED1, GOLGB1, MECP2, COX4I1, MACO1, RHAG, USP54, PARP1,
PCDHB16, F8, BMAL2, VARS1, GCLM, KIDINS220, NAA15, ARID1A, ADAM10, POU6F2, MBOAT2, MPRIP, STAT6, PIAS1, CANX, SSBP2, FTL, TBC1D5, GATAD2B, CD53, ABCE1, RSBN1, CCAR1, ARHGAP11B, ADNP,
CD55, HSP90B1, PRKCA, LIMS1, GNL1, CENPE, FOXO3, BST2, RDH11, EIF2AK1, LCORL, DDI2, LRP10, PHACTR2, RPS19, LARS1, ATP11B, BMP2K, CDC45, ADARB1, FAM13A, ARID1B, PPP2R1B, BSG, CBL,
NFATC2, CTSH, AGPAT3, SEC62, CHML, WSB1, RTL10, AMN1, SLC20A1, LAMP1, XPO7, HIC2, PDCD11, AGAP1, RPL8, HINT1, SP140L, ZMYM4, GNPDA1, RPS28, ELOF1, RPL7L1, ARID3B, AFDN, CTTN,
KCNQ5, NUDT3, CERT1, ACVR2B, TM9SF3, ATP6V0B, RPS6, GBE1, MOGAT1, OSBPL8, PIP4K2A, NPAT, CRLF3, TGFB1, SBF2, SLC35F5, ZSWIM6, CKAP5, KMT2E, TAX1BP1, AIG1, RPS18, KCMF1, CALR, CLCN3,
DDB1, ANKRD12, SON, KGD4, GSTP1, RBPJ, PIP5K1C, CALCOCO2, MFSD12, ATXN2, TBC1D9B, YAF2, MDK, CEP192, MYBL2, SLC44A5, ZMYND8, RBBP7, GNGT1, PDIA4, RNASE1, PFN1, LYZ, DCAF7, HBG1,
EIF3B, RSL1D1, MUSK, ZFR, CLASP1, SLBP, SCMH1, SQSTM1, ARFGEF2, CRKL, FLNC, CLCC1, ATF7IP2, LGR4, RPLP2, RPL37, THOC2, RPL11, EIF4G2, UBE2D2, ADAMTS3, RAN, UQCR11, NUCKS1, RSRP1,
FXYD5, ACER3, ELF2, ZNF106, SRSF4, USP32, GRB2, MACF1, VMP1, GPBP1L1, LNPEP, SKA2, WT1, BTNL9, CCDC82, ELOA, UBE2L3, NR2F2, TMEM222, UBR4, LMTK2, SQLE, KDM2A, CLPTM1L, FNDC3A,
TASOR2, SYAP1, USP34, NSUN2, CDC27, ANKRD11, SURF4, PHGDH, WNK1, TAB2, COX8A, CLSTN1, ARHGAP5, ARHGAP18, ACTR3C, ADAMTS14, GPC5, DCP1A, RPLP1, TET2, PKM, FGD6, CTDSPL, APOE, SOS2,
RINT1, RPL27A, QKI, FAM193B, GOLM2, NRIP1, PRDM2, PIK3C2A, TANK, RPL3, PROC, TXNDC12, NGLY1, THUMPD2, AIDA, EI24, ACTN4, STIL, WEE1, PRKAR2A, CDC42SE2, UBR5, RPL23A, PTGER3, KLHL12,
TFRC, ATP1A4, ETFA, BRWD3, TOX4, PTPN7, MRPS15, HDAC4, GMEB1, ELOVL5, FBXL20, MTO1, SYMPK, MOB3B, MICU1, PPP1R9B, PRKCB, CFAP20DC, ZEB2, INTU, RIC1, EPHB6, GYPE, RAB1A, RPL32,
LASP1, TPX2, RPS17, LGALS8, CCNI, PHTF2, ATP6AP1, TANGO2, NCAPG2, BRD4, SCAP, PTK2, CNOT4, MARCHF6, ZDHHC17, NUCB1, HLA-E, GLG1, NCOA6, CYFIP1, RPS23, CMBL, SUB1, GALNT5, RBM15,
UBE2K, CPQ, RASSF3, POC5, AKAP9, LIN28B, HADHA, SRRM2, PIGU, SLAIN2, TCF20, RNF215, EIF5B, ITGB1, UBE2R2, TIMM50, EIF2S2, RANBP9, SGPP1, RPS6KA3, SORT1, CFAP161, DCAF10, PHF19, SLCO2B1,
SH3GL1, CEP350, LRIF1, PI4KA, AARS2, RANBP2, HERC2, BRWD1, RANBP1, POFUT3, ARID3A, ANK3, ADGRB3, RB1CC1, TPM3, KTN1, MRPL13, NF1, CHD6, SVIP, LTO1, EMC3, FKBP5, COX5B, DYM,
ELP4, AK3, HBE1, SLC7A11, MARCHF7, SOS1, SPATS2, ELAPOR2, TPM4, ADGRV1, SMG9, ATL2, ACTN1, DNAJC1, RPS7, HUWE1, RPS8, MKI67, PLEKHA5, FTH1, PMEPA1, SPTBN1, NCOA3, BAZ1B, SLA2,
RBM33, SLC38A2, RAP1B, KRIT1, LAMP2, CCND3, DHX57, CENPF, ARHGEF12, IFT25, RPS21, LBR, SLC16A1, DIAPH1, YTHDC1, ASPM, P4HA1, CRADD, SORCS1, ESYT2, RPS2, SNW1, NAP1L1, PSMA1, SFPQ,
HPCAL1, SFTPA2, YY1AP1, CCM2, IFNAR1, PTP4A2, MFGE8, RDX, ASH1L, RPS9, CALU, TTC3, ERC1, PPP1CC, BIRC6, AFG1L, ASXL1, BCR, CEP85L, ZMIZ1, MLLT10, H3-3B, BCAP29, ST3GAL2

Down-regulated or lower (498):
SRPK1, NDUFV1, PPP2R2A, ANKRD17, ZKSCAN1, MARK3, RFC2, EXOC4, WDR41, CEP128, FLNB, IGF2BP1, ZNF83, SLC25A21, SPPL2A, AK1, BMPR2, MED15, XRCC2, RFX7, KLHL22, SNRNP40, CEP170, ATXN7L1, CYBA,
STAT5B, REPS1, RSU1, TRMT11, TOP3B, LONP1, XRCC5, SLC12A6, TAF3, TRAPPC9, CCNY, FAM171A1, WDR12, TRIM24, PAXBP1, NLK, TSEN15, CAPZB, ARFGEF1, NPM1, UBE3C, MON2, SMAP2, COA1, SNX14,
RSRC1, NLN, ATP5F1B, WDR70, VTA1, ARHGAP17, METTL8, RAD51B, FOXP1, NDUFAF2, MED12, KLHDC10, ENOSF1, GMDS, HP1BP3, SCLT1, ZNF518A, TRIM37, LRP8, PPP6C, RTN4, HMGCS1, HNRNPK, ARHGAP21, RNF103-CHMP3,
MEIS2, FGF13, RERE, SND1, SCN9A, CDK13, MBD4, EML4, NIPSNAP2, FDPS, BPTF, PAIP2, POLK, FBXO28, DNAJB14, N4BP2L2, ZNF609, TOP3A, GGPS1, NUP153, TPR, ZNF430, RNFT2, TUSC3, KIF13A,
NME7, SLC31A1, ALG13, STT3A, GPBP1, COMMD10, AGO3, OXCT1, CENPP, USP24, CAPZA1, GOLPH3, ERI3, VIM, NUP210, RHBDD1, GYS1, SRBD1, FAM222B, CNTNAP2, RAB3GAP2, NUMB, ASCC3, BLTP3A, GAB2,
REV3L, TFCP2, XPC, AGO1, TTF2, ATG5, MECR, SNX6, MTHFR, LRPPRC, UBXN7, PTPRS, CDC73, ERCC1, ECPAS, MBNL2, ERCC8, NEK7, PSMB1, WWOX, UCK2, RBM14-RBM4, CLASP2, HIP1, HSPA9,
TES, NOLC1, CREB5, DLGAP3, LARS2, TRIM33, TBL1XR1, AFF1, CENPO, GALK2, DECR1, CRPPA, HERC1, COPA, NOL9, SESN2, SH3GL3, INTS2, TICRR, NR2C2, XPO6, XPO1, SUMF1, U2SURP, WARS1,
ATP2B1, PRKCI, SDCCAG8, POLH, SPTA1, CMIP, FBXL17, TUBB6, AEBP2, POM121C, DDX17, ACSS2, TNPO3, RBBP6, PRRC2C, GCLC, NCALD, PPIL2, TSC22D2, UBTF, GNL2, ACAP2, KIF2A, TRIM14, KIF20B,
SLC39A11, LMBR1, RAB11FIP1, GOLGA4, CLTCL1, DIP2A, RPL9, MTREX, SLC30A9, TSLIG1, AHCYL2, ARID4A, ATIC, SRPK2, ABL2, PRKAR1B, EHMT1, RCC1, CELF1, SLC1A5, DDX50, MOB1B, AOPEP, ABHD2, ZNF804A,
TNIK, CFLAR, TTC28, FUBP3, AUH, PTBP3, ESRRB, RHOT1, RHPN2, STXBP5, MTOR, H3C4, COG5, PKP4, PRKAR2B, ITFG2, ERN1, STMN1, KMT2A, STYXL1, ARB2A, MED13L, FAF1, ARL15, NMU,
RAB6A, UBAP2, DPY19L3, NDUFV3, NIBAN1, ZNF160, EDARADD, COP1, NCOA2, GLMN, ECHDC1, DYNLL1, FRRS1, SEC14L1, RUNX1, CTIF, UQCC1, USP7, ZFYVE9, IPO8, HBS1L, MDM2, FBXW7, SMURF1, ARHGAP6,
ZBTB35, CNKSR3, VCL, RAP1GDS1, MARCHF3, GATD1, PKN2, SCARB1, HLTF, CALN1, DCUN1D4, DMGDH, NUSAP1, CDIN1, RTN3, LRRC8B, TNPO1, CR1L, RCC2, FAM120A, M6PR, BTBD1, PLEKHB2, RELN, ATP2A3,
LRP5, RANBP10, FLT1, TMCC1, UAP1, ORAI2, TAF1, METTL15, VPS13A, EIF2B3, RPAP2, MPC1, PTGES2, MGA, SEC24D, CMTM4, BCOR, RBM41, DSTYK, MBTD1, TOPBP1, KNTC1, MDN1, ZFYVE28, PTMA,
RREB1, PCED1B, SMARCA4, SLMAP, UVRAG, RCC1L, XKR3, SREBF2, SLC38A10, MAP2K5, CERS6, NOL4L, POFUT1, ENSA, IQGAP1, NDUFS1, TMEM267, ARIH1, TAMM41, NCAM2, TUBGCP4, ALDH1A2, PPP3CB, ATP2A2, NUFIP2,
PEX14, LRIG1, PPP2R5C, DTL, SAFB, CFAP70, FOXJ3, ABCB9, ZYG11A, NDC1, PTH2R, STAT5A, POLA1, ACSL4, VTI1A, PBRM1, IPO7, VPS29, ABCC4, UBAC2, NCOR1, SIPA1L3, CENPC, GARRE1, RFWD3,
NQO2, GORASP2, ILF3, CHD9, NUDCD3, AAGAB, CTBP2, BACH2, SPICE1, MTR, VKORC1L1, CPEB1, EIF4E, TYW1, SPIDR, ANP32B, ZNF367, EHBP1, TAF12, HNRNPDL, SEC11A, DNAJC6, RNF169, SMYD3, DCHS2,
RABEP1, FBXL13, SMCHD1, TTC7B, COMT, ACACA, RC3H2, IMMP2L, GFM1, PUM3, PRPF40B, TRAK1, FLNA, RBM25, TCF7L2, AGPAT4, NUDT5, ZDHHC14, PICALM, EIPR1, SCAND3, NR6A1, RALY, FARS2, CADM2,
PPP3CC, AFF4, NIPBL, FHIT, ABL1, CCDC88A, SCAPER, THRAP3, SOX6, SUSD1, RNF216, FIRRM, HMGCR, IGF2BP3, SLC10A7, NARS2, FERMT3, USP9X, PIK3CB, PIP5K1A, ST6GAL1, ORC4, TGFBR1, GEMIN5, DDX18,
DNM2, PFKFB3, ZFAND3, ASCC2, IQCB1, SLC25A3, SMARCA2, MIB1, KANSL1, WASF2, UBE2G2, NUP62CL, JMJD1C, SUPT3H, TEAD1, BCL7A, UBN2, ZNF148, MFSD8, ZNF146, CHCHD3, HIBADH, RC3H1, DSG2, MYO1D,
NCOR2, MSI2, EZR, TMC6, KCTD11, GAPDH, LIN9, CPSF6, TMEM135, ZMYM5, KIAA0319L, EXT1, ATAD2, CCDC91, NFE2L2, TMEM245, MTHFD1L, PDE4DIP, CNOT10, OTUD5, ACO2, XRCC4, PRELID2
